Organism: Homo sapiens
Source: Harmonizome dataset LINCS L1000 CMAP CRISPR Knockout Consensus Signatures
Set type: gene perturbation
Association: gene-gene associations by differential expression of gene A following perturbation of gene B
Measurement: gene expression by L1000 assay

Increased expression (249):
AREG, CXCL8, GPRC5A, ATF3, KLK10, RGCC, PI3, XIC, S100A7, S100P, HSPD1, DAXX, HSP90AA1, EIF2S3, RCAN1, TSPAN3, SPRR3, WDR7, EGR1, SPINK1, NEBL, TFRC, DEFB1, S100A9, MAB21L2,
ADIRF, CLIC5, IFI27, CLTB, SLPI, DDX21, F2RL1, ID3, ANXA1, FIS1, TRIM29, ADD3, TCN1, CXCL2, DKK1, SIK1, SOX9, OXA1L, H2AC6, APOLD1, PODXL, PMP2, ACTA2, KLK6, MTUS1,
ELF1, STOM, CAST, GPM6B, HSPH1, SLC26A3, SLC2A3, ZNF395, ATP6V1H, MCL1, ALCAM, PLK1, ACKR3, LCN2, EMP1, FXR1, TXNL1, PDCD4, CLDN8, SCD5, FAM107A, DOK5, OPHN1, KLF9, SLC12A2,
CASP2, KLF6, KRT14, SERPINB5, VWF, ASAP2, FCGBP, CNTN1, LGALS4, BAMBI, FGF1, ABLIM1, CCN2, CRELD2, ZFP36L2, SELENOP, BCL3, CD93, RGS4, MAGEA3, CDH17, STC2, RBBP4, HSPA1A, PRRG1,
PFKFB3, MAP1LC3B, AK4, NOLC1, CDKN1A, BHLHE41, FXYD3, ETHE1, S100A10, RARRES1, IGF2BP2, MAFF, ELL2, ANO1, XBP1, GAB2, HCCS, PMAIP1, DSP, NUTF2, EIF6, PTP4A1, GRB7, COX4I1, MUC2,
MAFB, CARMIL1, CLDN10, DDX11, CEACAM7, GPA33, MYOF, MVP, MBD2, TM4SF1, PITX3, ABHD4, HOXB7, SERINC3, THBD, MECOM, DEPP1, GNA13, PON2, TPBG, ITM2C, MUC5B, PPA1, NAB1, SAT1,
LAMC2, MYO1B, ATP6V1C1, FOXO1, KCNJ2, TP53I3, ADAM10, AOC1, AGPS, ZNF165, CDH1, H1-2, RGS5, GSTK1, SPTBN1, RELB, KRT6A, ITGB4, IGF1R, CYP4B1, THBS1, HNRNPL, ABCG2, AP1S1, CNOT4,
B3GNT2, STC1, ESRP1, SERPINB1, ALDH3B1, TM4SF4, DNAJB9, KRT20, PTGES, ISG20, FAR2, ZG16, SSR3, PABPC3, MMD, S100A14, CXCL1, C14orf132, REEP5, EGR3, GPX2, CA4, HMGCS2, DSG3, GBP2,
GABPB1, DST, IER5, EPCAM, MACIR, DNAJC2, SLC16A5, SPRR1B, NT5E, SPINK4, ALDH5A1, NRN1, BTG3, COL5A2, KLF4, IMPDH2, DNAJC6, OLFM4, MUC16, AUTS2, DOCK9, CFAP298, EBNA1BP2, CLCA4, EMC2,
BIK, CLDN7, EXOC5, ZNF423, RBM39, RIPK2, NFIL3, OSTF1, ZMAT3, MISP, EDN3, EFHD1, NFKBIA, CIAO2B, LAMP3, CD59, NOTCH3, PLAUR, LRRFIP1, CEACAM6, MT1X, KRT13, CSNK1A1, ARHGEF6

Decreased expression (248):
RPS4Y1, PCP4, HS2ST1, DEGS1, TMEM158, PRUNE2, MMP7, DNAJA3, BCHE, CXCL9, LYZ, QPCT, GPX3, NPY, KDM5D, PRKCB, NIBAN1, P3H2, LDOC1, KLK2, CEBPA, ARG2, CLGN, S100A4, RAPSN,
KLK3, SPON2, ALDH2, DES, SFTPA2, APOBEC3G, EIF1AY, GLS, TGFBI, DSE, NVL, CD40, ZBTB20, PLD3, APOC1, MSMB, CCL5, AMIGO2, P4HB, MYBL1, CAMKK2, CNPY3, ACP3, HS3ST1, ACAT2,
KCNK3, LGALS1, HMG20B, FHL1, SOAT1, CXCL11, SLC47A1, CDC42EP3, CTSH, RERE, NPM3, CPVL, NKX3-1, PHACTR2, TSPYL5, SPOCK1, SCAF4, AKR1B1, CD46, NPTX2, GNAO1, EFHD2, TPSAB1, RDH11, PLAAT1,
LPAR6, LMNB2, KANK2, ABHD17A, CCDC92, PDLIM3, SERPINE2, INPP5A, COG7, RRAGA, SERPINF1, IL10RA, CAMK1, AZGP1, ARMCX1, CPB1, HLA-DPA1, REEP1, GLB1L2, PPP1R1A, ACAD8, RXRA, BAD, LYN, TSPAN12,
NEFH, NUPR1, CADM1, TGFB1, NADK, TBL1X, NPTN, TIMP1, CENPU, AKT1, GNA11, TNNI2, ABCB6, SH3BGRL, FANCL, GSTA4, SHMT2, RACGAP1, DCLK1, TM7SF2, NMU, CRYM, FBXO11, SPAG16, LOXL1,
CRYBG1, IDH1, PDE10A, PAGE4, EPHX3, MMP2, OTUD3, FGFR1, AKR7A2, ELOVL6, CKM, DPP4, KMO, GSTM3, CHKB, IDO1, SUCO, SOCS1, BNIP3, COL9A2, OGFOD3, PTP4A3, EMP3, SLC37A4, PLEKHM1,
KCTD14, CALML5, RARRES2, AXL, ACSL1, KCNS3, NRGN, TMX1, HOPX, PPP1R3C, AMH, GZMH, PDGFC, GANAB, H2AZ1, CCND1, ACTA1, CACNA2D2, SERPIND1, HAMP, ALOX15B, ITGAE, ESYT1, CEP15, CD8A,
AKR7A3, PAN2, NOTCH2NLA, DNAJB14, ACTC1, STAP2, DNMT1, CTNNBIP1, SDC1, NFATC3, IGFBP1, INSIG1, GSTT1, ADGRG2, MAD2L1, HMGN4, CLEC10A, KCND3, GATA2, GZMB, ARID4A, NR0B1, CCR2, LGR4, ALDH4A1,
APLP2, SFTPB, EXT1, CLEC7A, CD300A, G6PD, ALDH1A2, FGL2, MAOA, MEIS2, G3BP2, ATG4B, CD36, SKIC2, SNX10, PLIN2, LGR5, IL13RA2, FCER1A, TMEM165, SMTN, APMAP, KCNN2, NAPA, CPM,
ITM2A, RNF41, CILP, SFTPD, KIF5B, CTBP1, HPN, CDK8, CD2, DENND4B, ABHD2, LRRC40, POLR2L, ANGEL2, PTN, RNF130, CCNB2, GFOD3P, DENND2B, ENO3, EXPH5, LGALS13, ZNF518A

Gene set: ACVR1C
activin A receptor, type IC. ACVR1C is a type I receptor for the TGFB (see MIM 190180) family of signaling molecules. Upon ligand binding, type I receptors phosphorylate cytoplasmic SMAD transcription factors, which then translocate to the nucleus and interact directly with DNA or in complex with other transcription factors (Bondestam et al., 2001 [PubMed 12063393]).[supplied by OMIM, Mar 2008] (NCBI Entrez Gene Database, 130399)
Link: https://ncbi.nlm.nih.gov/gene/130399
